Gene set: Mll1 Dot1L Cooperate Meningioma-1 GSE76748 1
Species: Mus musculus
Database: Enrichr library RNAseq Automatic GEO Signatures Mouse
Study: GSE76748
Set type: genes differentially expressed between conditions of a GEO RNA-seq study

Up-regulated or higher (250):
1700020L24Rik, 1700066M21Rik, 4930523C07Rik, AB124611, Abca13, Abcd2, Abcg3, Abhd5, Abr, Acsl1, Actn1, Adgrg3, Adgrl4, Agps, Ahcyl2, Ahnak, Alas1, Aldh3b1, Amotl2, Ankrd28, Anxa1, Anxa3, App, Aqp1, Arhgdib,
Arhgef6, Arid3a, Arsb, Atp8b4, B4galnt1, B4galnt3, B4galt6, Bace1, BC035044, C3, Ccdc125, Ccl6, Cd14, Cd24a, Cd300ld, Cd33, Ceacam1, Cebpe, Ces1d, Cfap57, Cldn15, Clec12a, Clec5a, Clec7a, Cnn2,
Cotl1, Csf3r, Ctsb, Cxcl10, Cyp2a5, Cyp2j6, Cytip, Cyth4, Dctn1, Dgat2, Dstn, Ebi3, Ehbp1l1, Lbp, Elane, Emb, Ermp1, Esyt3, F13a1, F5, Fcgr2b, Fcgr3, Fgd4, Fgl2, Fmo5,
G6pdx, Gatm, Ggta1, Glp1r, Glrx, Glt1d1, Gpam, Gpr141, Gpr160, Gpx3, Gstm1, Gstm2, Gsr, Gvin3, Gvin4, H2az1, Hapln1, Hfe, Hk3, Cpd, Hopx, Hp, Hs3st5, Hvcn1, Ifngr1,
Igf1r, Igsf6, Ikbke, Il18r1, Il18rap, Il1rl2, Il6ra, Ireb2, Itgam, Itgb2, Itm2a, Itm2b, Kcnj2, Kctd12, Kdm7a, Klf3, Krt9, Lair1, Lamtor3, Lcn2, Lcp2, Lhfpl2, Limd2, Lin28a, Lpcat2,
Lpl, Lrp1, Ly6a2, Ly6c1, Ly6c2, Lyl1, Lyz2, Map3k15, Marveld1, Mcemp1, Mefv, Met, Mgam, Mgl2, Mgll, Mgst1, Mmp19, Mmp2, Mogat2, Mpeg1, Mpo, Mras, Mreg, Mrgpra2b, Ms4a3,
Msrb1, Mtus1, Myo1f, Myo7a, Ncf1, Ncf4, Nebl, Nedd9, Neu1, Nfam1, Nlrp1a, Nlrx1, Nrg4, Nrp2, Nt5e, Nxph4, Oas1g, Olfml2b, Olr1, Parp8, Pcsk9, Pcyox1, Pde3b, Pde8a, Pgd,
Pglyrp1, Pgrmc2, Plac8, Plin2, Plod3, Plppr3, Pnp, Ppm1h, Prdx5, Prkcb, Prkcd, Prss57, Prtn3, Pstpip1, Ptgr1, Ptms, Pxylp1, Rab32, Ramp1, Rasa2, Rasgrp2, Rbms1, Rflnb, Rgcc, Rhob,
Rhou, Rps6ka1, S100a8, S100a9, Scin, Selenop, Sema4a, Sez6l, Sgms2, Spp1, Sirpa, Six1, Slc15a3, Gda, Slc28a2, Slc36a4, Slc8b1, Slfn4, Slpi, Snx18, Soat1, Sorl1, Sort1, Spata13, Spi1,
Sqor, Stom, Svip, Tbkbp1, Tcirg1, Tfec, Themis2, Tiam1, Tm6sf1, Tmsb4x, Tmx4, Tnfrsf1a, Trem3, Tspo, Tspoap1, Ttc21a, Ttc7b, Tyrobp, Unc5c, Unc93b1, Vcam1, Vsir, Wfdc21, Zfyve27, Znfx1

Down-regulated or lower (250):
Abca4, Abcb10, Abcb1a, Abcb1b, Abcg2, Abhd17b, Ablim1, Acvr1b, Adam17, Adgra3, Adgrg1, Adgrg6, Adgrg7, Akr1c13, Akt3, Aldh18a1, Alox5, Angpt1, Anxa11, Ap1s2, Arhgap26, Arhgap32, Armcx1, Atmin, Atp10a,
Auts2, B4galt4, Bcat1, Bcl2, Bkgd, C2cd4a, Ca2, Calcrl, Ccdc112, Ccdc186, Cd27, Cd34, Cd48, Cd93, Cdcp1, Cdh3, Cdk17, Cdk6, Cdyl, Chsy1, Cldn1, Col4a1, Coro2a, Cracd, Crim1,
Crispld2, Csgalnact1, Ctla2a, Cux1, Cxxc5, Ddx4, Dipk2a, Dnajc10, Dnmt3b, Dot1l, Egr1, Eif3m, Eif4e3, Emid1, Hlf, Epha3, Erg, Etnk1, Ext1, Fam234b, Fgd1, Filip1l, Flt3, Foxp1, Fut8,
Fyn, Fzd5, Gata1, Gata2, Gcnt2, Gemin8, Gfi1b, Gimap1, Gja1, Glb1l2, Gmpr, Gnptab, Gpr12, Gria2, Gsn, H2-DMa, Hmgb3, Hmgn3, Homer2, Hoxa10, Hoxa11, Hoxa5, Hoxa7, Hoxa9, Hs6st2,
Ier3, Ifi47, Igf2r, Igfbp7, Ighv1-23, Il10ra, Il10rb, Il2ra, Impdh1, Irs2, Itga2b, Itgb3, Itih5, Kcnk5, Kit, Ktn1, Kynu, Lancl1, Lgals9, Lrrc8c, Lypd6b, Lztfl1, Macroh2a2, Map7, Mavs,
Mdga1, Mef2c, Meis1, Mfsd2b, Mllt3, Ms4a2, Msi2, Muc13, Mycn, Myct1, Myl10, Myo16, Nab2, Nav1, Nckap1, Ndst2, Nedd4, Ngly1, Npl, Nrgn, Nt5dc1, Nupr1, Nxpe3, Osbpl3, P2rx3,
Pakap, Pag1, Pcnx1, Pde11a, Pdlim5, Pear1, Phtf2, Pip4k2a, Plek, Plxdc2, Ppm1e, Ppp1r13b, Ppp1r15a, Prcp, Prkca, Prkce, Prps2, Psd3, Psmb8, Ptgr3, Ptp4a3, Ptprg, Qtrt2, Rab11a, Rab38,
Rabgap1l, Raph1, Rbpms, Rcn1, Reep5, Reps1, Rgs10, Rnf141, Robo1, Rundc3b, Runx2, Samd14, Sema4d, Serinc3, Serinc5, Serpina3g, Serpinb10, Serpinb2, Sgk1, Sh2d5, Sh3bgrl2, Sh3glb1, Sik3, Slain1, Slc16a10,
Slc22a23, Slc22a3, Slc35d3, Slc43a3, Slc44a2, Slc4a7, Lat2, Slc9a9, Smarca2, Smpd3, Snx24, Snx30, Socs2, Sord, Spns2, Ssbp2, St3gal1, Stk39, Stmn1, Tal1, Tap1, Tap2, Tbc1d22b, Tceal9, Tes,
Tgfbr3, Tgm3, Thbd, Thsd7a, Thy1, Tjp1, Tmem106b, Tmem51, Tmem64, Tpm1, Trib2, Tsc22d1, Tshz1, Tshz2, Tspan13, Ttc3, Tulp3, Twsg1, Ubqln2, Vat1l, Wipi1, Wt1, Zfp503, Zfp521, Zfp703
